CPC005 HA1E 6H-gsk-3 inhibitor ii-10.0
Homo sapiens, Enrichr library LINCS L1000 Chem Pert

Set type: genes differentially expressed after treatment with a drug or compound
Resource: https://clue.io/

Up-regulated or higher (114):
GABPB1, ASRGL1, TMEM230, IFNW1, P2RY2, FTSJ1, CBLL1, DRD2, EI24, ERLIN1, TANK, HOOK2, H2BC8, AOX1, YRDC, PSME4, RAB11B, APMAP, CLIP1, HNRNPA3, KCND3, PTMA, CDH3, HTR5A, PLCE1,
P2RY14, IDH3A, CRTC3, IL17RC, KIR3DL1, GCLC, C6orf62, ANP32A, CLCNKB, AKR1C3, EIF2B3, RETREG2, PPP1R14B, PLP1, PIGF, IFFO1, CRYGC, RENBP, CRYGA, RELB, CDC14B, CDHR1, TAOK2, SLC38A6, KCNH6,
COPS8, NQO2, ITSN2, MTERF3, MGRN1, SLC29A1, NPAT, ATXN10, BASP1, C11orf71, RIMS2, HTT, RBM15B, PLXDC1, HSPG2, ITGA8, GRID2, NRG1, COCH, ETF1, IBTK, ATP6V0C, CPD, ITCH, C2CD5,
IPO7, ATG3, RBMXL2, HUNK, CACNA1I, HNRNPL, TRIM13, CRYGB, ADH5, CD40, NPHP4, RBCK1, CACNB1, BTF3P11, DYNC2LI1, MFNG, CNOT3, HLA-DRA, IDH3G, TBC1D1, ENPP1, CCDC59, LDLRAP1, SNCA, PLSCR2,
CYP2J2, RFPL2, COIL, GYS1, CEP76, MNAT1, JUN, TADA3, SLC30A10, PAX4, JAG2, ADAM10, HEATR1, FBXO9

Down-regulated or lower (33):
- ACRV1 (acrosomal vesicle protein 1)
- ARHGAP15 (Rho GTPase activating protein 15)
- ARHGAP28 (Rho GTPase activating protein 28)
- ARHGDIA (Rho GDP dissociation inhibitor alpha)
- ATF7IP (activating transcription factor 7 interacting protein)
- BBS4 (Bardet-Biedl syndrome 4)
- BLVRA (biliverdin reductase A)
- BPESC1 (blepharophimosis, epicanthus inversus and ptosis candidate 1)
- CD86 (CD86 molecule)
- CD8A (CD8 subunit alpha)
- CIRBP (cold inducible RNA binding protein)
- CNPPD1 (cyclin Pas1/PHO80 domain containing 1)
- CORO1A (coronin 1A)
- CRLF1 (cytokine receptor like factor 1)
- CRNN (cornulin)
- DNAH3 (dynein axonemal heavy chain 3)
- DOP1A (DOP1 leucine zipper like protein A)
- GAS2 (growth arrest specific 2)
- GNPAT (glyceronephosphate O-acyltransferase)
- GP9 (glycoprotein IX platelet)
- HES1 (hes family bHLH transcription factor 1)
- MBNL1 (muscleblind like splicing regulator 1)
- MMP1 (matrix metallopeptidase 1)
- MTCL1 (microtubule crosslinking factor 1)
- PAPPA2 (pappalysin 2)
- PTGES (prostaglandin E synthase)
- QTGAL (queuosine-tRNA galactosyltransferase)
- REX1BD (required for excision 1-B domain containing)
- SZRD1 (SUZ RNA binding domain containing 1)
- ZNF821 (zinc finger protein 821)
- ZNF83 (zinc finger protein 83)
- ZNF862 (zinc finger protein 862)
- ZNF91 (zinc finger protein 91)
